Levobupivacaine (hydrochloride)_A498
Homo sapiens, Harmonizome dataset Tahoe Therapeutics Tahoe 100M Perturbation Atlas

Levobupivacaine (hydrochloride) perturbation in A498 cell line (Tahoe Therapeutics)

Set type: drug perturbation
Association: gene-drug perturbation associations by differential expression of gene following drug perturbation
Measurement: gene expression by RNA-seq

Increased expression (100):
- MYH9 (myosin heavy chain 9)
- PABPC1 (poly(A) binding protein cytoplasmic 1)
- FTH1 (ferritin heavy chain 1)
- SERPINE1 (serpin family E member 1)
- GLS2 (glutaminase 2)
- NAMPT (nicotinamide phosphoribosyltransferase)
- POTEF (POTE ankyrin domain family member F)
- YWHAZ (tyrosine 3-monooxygenase/tryptophan 5-monooxygenase activation protein zeta)
- EEF2 (eukaryotic translation elongation factor 2)
- PTK2 (protein tyrosine kinase 2)
- MDM2 (MDM2 proto-oncogene)
- PTBP3 (polypyrimidine tract binding protein 3)
- SOD2 (superoxide dismutase 2)
- IGFN1 (immunoglobulin like and fibronectin type III domain containing 1)
- ITGB1 (integrin subunit beta 1)
- HSP90AB1 (heat shock protein 90 alpha family class B member 1)
- FAT1 (FAT atypical cadherin 1)
- UGCG (UDP-glucose ceramide glucosyltransferase)
- VIM (vimentin)
- ADAM9 (ADAM metallopeptidase domain 9)
- ATP13A3 (ATPase 13A3)
- MSN (moesin)
- SP3 (Sp3 transcription factor)
- ZFAND3 (zinc finger AN1-type containing 3)
- ITGAV (integrin subunit alpha V)
- TXNRD1 (thioredoxin reductase 1)
- VEGFA (vascular endothelial growth factor A)
- MARCHF6 (membrane associated ring-CH-type finger 6)
- YWHAQ (tyrosine 3-monooxygenase/tryptophan 5-monooxygenase activation protein theta)
- SRPK2 (SRSF protein kinase 2)
- ABCA1 (ATP binding cassette subfamily A member 1)
- ALDH1A1 (aldehyde dehydrogenase 1 family member A1)
- RPL3 (ribosomal protein L3)
- ARRDC3 (arrestin domain containing 3)
- PTPRJ (protein tyrosine phosphatase receptor type J)
- WAC (WW domain containing adaptor with coiled-coil)
- TPM3 (tropomyosin 3)
- FLNA (filamin A)
- NPM1 (nucleophosmin 1)
- SPTBN1 (spectrin beta, non-erythrocytic 1)
- WDR43 (WD repeat domain 43)
- MAP3K2 (mitogen-activated protein kinase kinase kinase 2)
- KLF7 (KLF transcription factor 7)
- YWHAG (tyrosine 3-monooxygenase/tryptophan 5-monooxygenase activation protein gamma)
- USP3 (ubiquitin specific peptidase 3)
- AKT3 (AKT serine/threonine kinase 3)
- ANKRD33B (ankyrin repeat domain 33B)
- HNRNPA1 (heterogeneous nuclear ribonucleoprotein A1)
- VCAM1 (vascular cell adhesion molecule 1)
- VCAN (versican)
- NR3C1 (nuclear receptor subfamily 3 group C member 1)
- DYRK1A (dual specificity tyrosine phosphorylation regulated kinase 1A)
- APOL1 (apolipoprotein L1)
- MKLN1 (muskelin 1)
- PPP1R15B (protein phosphatase 1 regulatory subunit 15B)
- ICAM1 (intercellular adhesion molecule 1)
- HPCAL1 (hippocalcin like 1)
- LUC7L2 (LUC7 like 2, pre-mRNA splicing factor)
- TRAM1 (translocation associated membrane protein 1)
- QKI (QKI, KH domain containing RNA binding)
- DENND2B (DENN domain containing 2B)
- ADAM10 (ADAM metallopeptidase domain 10)
- UBR5 (ubiquitin protein ligase E3 component n-recognin 5)
- UBE2H (ubiquitin conjugating enzyme E2 H)
- PALS2 (protein associated with LIN7 2, MAGUK p55 family member)
- RTN4 (reticulon 4)
- RHEB (Ras homolog, mTORC1 binding)
- CELF1 (CUGBP Elav-like family member 1)
- NAP1L1 (nucleosome assembly protein 1 like 1)
- ANXA5 (annexin A5)
- ITCH (itchy E3 ubiquitin protein ligase)
- GPRC5A (G protein-coupled receptor class C group 5 member A)
- ADAM17 (ADAM metallopeptidase domain 17)
- PALM2AKAP2 (PALM2 and AKAP2 fusion)
- UBC (ubiquitin C)
- G0S2 (G0/G1 switch 2)
- PTPN12 (protein tyrosine phosphatase non-receptor type 12)
- GGNBP2 (gametogenetin binding protein 2)
- TNIP1 (TNFAIP3 interacting protein 1)
- NUP58 (nucleoporin 58)
- LRRFIP2 (LRR binding FLII interacting protein 2)
- TNFAIP2 (TNF alpha induced protein 2)
- SEPTIN9 (septin 9)
- ZFC3H1 (zinc finger C3H1-type containing)
- NPEPPS (aminopeptidase puromycin sensitive)
- POLR2B (RNA polymerase II subunit B)
- ATP1B1 (ATPase Na+/K+ transporting subunit beta 1)
- SF3B1 (splicing factor 3b subunit 1)
- RB1CC1 (RB1 inducible coiled-coil 1)
- TFG (trafficking from ER to golgi regulator)
- KMT2E (lysine methyltransferase 2E (inactive))
- DHX9 (DExH-box helicase 9)
- RBMS1 (RNA binding motif single stranded interacting protein 1)
- RPS4X (ribosomal protein S4 X-linked)
- APP (amyloid beta precursor protein)
- ACTR3 (actin related protein 3)
- INSIG1 (insulin induced gene 1)
- UBE2G1 (ubiquitin conjugating enzyme E2 G1)
- LDHA (lactate dehydrogenase A)
- IBTK (inhibitor of Bruton tyrosine kinase)

Decreased expression (100):
GPC6 IGFBP3 FRMD4A EXT1 KCNMA1 TMSB10 ZC3HAV1 RIGI ASPH CCL2 RRBP1 INTS6 ZSWIM6 FTL TFPI IFIT2 SP100 EXOC4 PDE4D FRMD5 HSP90B1 HSPA5 CXCL8 CREB5 RNF213
RAI14 GOLGB1 HLA-B BLZF1 PARP14 TRIO TPST1 IFI44L KIRREL3 RAD51B HM13 MBD5 IMMP2L CADPS2 IFIH1 HDAC9 HSP90AA1 PMM2 CUX1 ABL2 AKAP9 UBAP2 TTC3 TUT7 HKDC1
PTPRD ZCCHC7 RABGEF1 NUP98 EGFR NABP1 RPS3 MON2 HNRNPA2B1 DIAPH3 ITPR1 ARHGEF10 TSHZ2 DGKI RNF220 ZBTB20 SPDYA IFI16 EFNA5 VCL OASL RFC3 MORF4L2 MT2A PALLD
SQSTM1 WSB1 TTC28 SLC35F3 SEMA4A GLIPR1 PDLIM5 DCBLD2 BRIP1 RPS6KA2 IFITM3 PLSCR1 IFI44 MTFR1 NAV2 STAT1 UMAD1 EIF2AK3 TAS2R14 UGDH CRK HMGA1 IFIT3 PRKCA PLEKHA6
